CRCGN013_HEPG2_24H:L16
Homo sapiens, Harmonizome dataset Carcinogenome Chemical Perturbation Carcinogenicity Signatures

emodin 2.5 um perturbation at 24 h in HEPG2 (Carcinogenome)

Set type: small molecule perturbation
Association: gene-small molecule perturbation associations by differential expression of gene following small molecule perturbation
Measurement: gene expression by L1000 assay

Increased expression (28):
NOTCH1, HERC6, LCN2, SQOR, PPARG, ANO10, IFIT1, RAB11FIP1, ADAT1, MYLK, IFIT3, DNAJC15, SIRT3, SFTPB, TBXA2R, PRR7, RSAD2, CCNH, MX2, TREM1, OASL, IFI44, OAS2, ERMAP, DIPK1A,
ISG15, NMU, SAMD9

Decreased expression (20):
- IARS2 (isoleucyl-tRNA synthetase 2, mitochondrial)
- NT5DC2 (5'-nucleotidase domain containing 2)
- TLCD3A (TLC domain containing 3A)
- TARBP1 (tRNA guanosine 2 -O-methyltransferase TARBP1)
- TUBB6 (tubulin beta 6 class V)
- PPP2R5E (protein phosphatase 2 regulatory subunit B'epsilon)
- CCNB2 (cyclin B2)
- WASHC4 (WASH complex subunit 4)
- DNM1L (dynamin 1L)
- ST6GALNAC2 (ST6 N-acetylgalactosaminide alpha-2,6-sialyltransferase 2)
- MAP7 (microtubule associated protein 7)
- CCNB1 (cyclin B1)
- PDHX (pyruvate dehydrogenase complex component X)
- CKAP5 (cytoskeleton associated protein 5)
- CNDP2 (carnosine dipeptidase 2)
- CHIC2 (cysteine rich hydrophobic domain 2)
- OXA1L (OXA1L mitochondrial inner membrane insertase)
- PDS5A (PDS5 cohesin associated factor A)
- DHRS7 (dehydrogenase/reductase 7)
- VAT1 (vesicle amine transport 1)
